# LJP005 HA1E 24H-WZ-3105-0.12

Organism: Homo sapiens
Source: Enrichr library LINCS L1000 Chem Pert
Set type: genes differentially expressed after treatment with a drug or compound
Resource: https://clue.io/

Up-regulated or higher (124):
- A2M (alpha-2-macroglobulin)
- ACKR3 (atypical chemokine receptor 3)
- ADGRF5 (adhesion G protein-coupled receptor F5)
- AREG (amphiregulin)
- ARL4C (ARF like GTPase 4C)
- ASPH (aspartate beta-hydroxylase)
- ATF3 (activating transcription factor 3)
- AZGP1 (alpha-2-glycoprotein 1, zinc-binding)
- BAG3 (BAG cochaperone 3)
- BCL11A (BCL11 transcription factor A)
- C1QA (complement C1q A chain)
- CA2 (carbonic anhydrase 2)
- CA4 (carbonic anhydrase 4)
- CAV1 (caveolin 1)
- CAV2 (caveolin 2)
- CCNB2 (cyclin B2)
- CCND1 (cyclin D1)
- CD44 (CD44 molecule (IN blood group))
- CD55 (CD55 molecule (Cromer blood group))
- CD9 (CD9 molecule)
- CEBPB (CCAAT enhancer binding protein beta)
- CHAC1 (ChaC glutathione specific gamma-glutamylcyclotransferase 1)
- CHN1 (chimerin 1)
- CLEC2B (C-type lectin domain family 2 member B)
- COQ8A (coenzyme Q8A)
- COXFA4L2 (cytochrome c oxidase hypoxia associated subunit FA4L2)
- CRYBG1 (crystallin beta-gamma domain containing 1)
- CSTA (cystatin A)
- CXCL9 (C-X-C motif chemokine ligand 9)
- CYP2A6 (cytochrome P450 family 2 subfamily A member 6)
- DKK3 (dickkopf Wnt signaling pathway inhibitor 3)
- DOCK4 (dedicator of cytokinesis 4)
- DUSP6 (dual specificity phosphatase 6)
- EDEM1 (ER degradation enhancing alpha-mannosidase like protein 1)
- EFNB2 (ephrin B2)
- EMP1 (epithelial membrane protein 1)
- ETS2 (ETS proto-oncogene 2, transcription factor)
- FABP4 (fatty acid binding protein 4)
- FBP1 (fructose-bisphosphatase 1)
- FGFR2 (fibroblast growth factor receptor 2)
- FZD6 (frizzled class receptor 6)
- GATA3 (GATA binding protein 3)
- GLUL (glutamate-ammonia ligase)
- GNA14 (G protein subunit alpha 14)
- GPNMB (glycoprotein nmb)
- GPR37 (G protein-coupled receptor 37)
- GSN (gelsolin)
- H1-2 (H1.2 linker histone, cluster member)
- H2AC6 (H2A clustered histone 6)
- H2BC12 (H2B clustered histone 12)
- H2BC12L (H2B clustered histone 12 like)
- H2BC21 (H2B clustered histone 21)
- H2BC5 (H2B clustered histone 5)
- H2BC6 (H2B clustered histone 6)
- HES1 (hes family bHLH transcription factor 1)
- HOPX (HOP homeobox)
- IDO1 (indoleamine 2,3-dioxygenase 1)
- IER3 (immediate early response 3)
- IFI16 (interferon gamma inducible protein 16)
- IGHM (immunoglobulin heavy constant mu)
- IGKC (immunoglobulin kappa constant)
- IGKV4-1 (immunoglobulin kappa variable 4-1)
- INSR (insulin receptor)
- IRF8 (interferon regulatory factor 8)
- KCNN4 (potassium calcium-activated channel subfamily N member 4)
- KIT (KIT proto-oncogene, receptor tyrosine kinase)
- KLF4 (KLF transcription factor 4)
- KRT14 (keratin 14)
- KRT17 (keratin 17)
- LAMP3 (lysosome associated membrane protein 3)
- LYZ (lysozyme)
- MAFF (MAF bZIP transcription factor F)
- MCTP1 (multiple C2 and transmembrane domain containing 1)
- MECOM (MDS1 and EVI1 complex locus)
- MGLL (monoglyceride lipase)
- MMP12 (matrix metallopeptidase 12)
- MMP9 (matrix metallopeptidase 9)
- MREG (melanoregulin)
- MT1M (metallothionein 1M)
- MT1X (metallothionein 1X)
- MYOF (myoferlin)
- NDRG1 (N-myc downstream regulated 1)
- NR4A2 (nuclear receptor subfamily 4 group A member 2)
- PCDH17 (protocadherin 17)
- PDE2A (phosphodiesterase 2A)
- PERP (p53 apoptosis effector related to PMP22)
- PHLDA2 (pleckstrin homology like domain family A member 2)
- PLA2G7 (phospholipase A2 group VII)
- PLAGL1 (PLAG1 like zinc finger 1)
- PLCB1 (phospholipase C beta 1)
- PMEPA1 (prostate transmembrane protein, androgen induced 1)
- PMP22 (peripheral myelin protein 22)
- PPARG (peroxisome proliferator activated receptor gamma)
- PTN (pleiotrophin)
- RGCC (regulator of cell cycle)
- RGS5 (regulator of G protein signaling 5)
- S100A2 (S100 calcium binding protein A2)
- S100A8 (S100 calcium binding protein A8)
- S100A9 (S100 calcium binding protein A9)
- SDC4 (syndecan 4)
- SDS (serine dehydratase)
- SELENBP1 (selenium binding protein 1)
- SERPINB5 (serpin family B member 5)
- SFN (stratifin)
- SLC31A2 (solute carrier family 31 member 2)
- SLC39A8 (solute carrier family 39 member 8)
- SLC6A8 (solute carrier family 6 member 8)
- SOX9 (SRY-box transcription factor 9)
- SPRED2 (sprouty related EVH1 domain containing 2)
- SPRY1 (sprouty RTK signaling antagonist 1)
- SPRY2 (sprouty RTK signaling antagonist 2)
- SPRY4 (sprouty RTK signaling antagonist 4)
- STX1A (syntaxin 1A)
- TACSTD2 (tumor associated calcium signal transducer 2)
- TFAP2C (transcription factor AP-2 gamma)
- TMEM158 (transmembrane protein 158)
- TMEM45A (transmembrane protein 45A)
- TNFRSF21 (TNF receptor superfamily member 21)
- TOB1 (transducer of ERBB2, 1)
- TRIB3 (tribbles pseudokinase 3)
- TRIM2 (tripartite motif containing 2)
- TUFT1 (tuftelin 1)
- USP6NL (USP6 N-terminal like)
- ZNF331 (zinc finger protein 331)

Down-regulated or lower (77):
ABAT, HOXA5, HOXC6, FANCI, CPVL, NEAT1, CX3CR1, HDDC2, CYP1B1, VCAN, UCHL1, MRPL17, CKS2, SOBP, CBR3, SIRT3, NDUFAF3, FOLR1, RGS4, ORMDL2, NDUFB1, MAPK13, CDC20, TM7SF2, MSMO1,
TIMM8B, PROM1, ATP5MC1, EAPP, SLC47A1, LTBP1, INSIG1, CA12, TACC3, PDZK1IP1, PEG10, DDC, RPA3, IGF2BP3, SFRP1, SQLE, MATN2, CXCL12, RBP1, SNCA, IGFBP6, ERGIC2, DMAC2L, DACT1, PNMA2,
PDGFC, ALDH1A1, ATP5MC2, COA3, SLC27A2, PDLIM5, CDKN3, QPRT, TFPI2, H4C3, SRC, TIAM1, DNM1L, GATA2, GATM, COG2, AGT, CSE1L, LPAR1, MARCKS, SNX11, RHOB, LAPTM4B, LAMC1, HMGCS1,
MRPS16, ARFIP2
